# NFE2L2 KO MOUSE GSE867 CREEDSID GENE 1362 UP

Organism: Mus musculus (genes given as human orthologs)
Source: ChEA3 benchmark signatures
Content: genes that go up after a single transcription factor is knocked out, knocked down or overexpressed (GEO study)

Genes (297):
OSBPL1A, HAGH, MCFD2, NDUFV2, NDUFA3, SERPINA10, RPLP0, MOCS2, PSMA4, NDUFA11, GINM1, MTCH2, KNG1, DNAJA3, FDPS, GSTK1, DDC, CFH, FADS1, IGFBP2, DHRSX, SREBF1, TMEM14C, HSPA5, MSRB1,
RXRB, ACSL5, SERP1, TFF3, CHCHD10, UQCRH, SUMO3, RPL23A, EGFR, H2AC16, EBP, PDHB, H1-0, RPL6, MSMO1, RPL10A, PSMB4, CELA1, SEPHS2, VTN, ATP6V0C, CFHR1, ATOX1, DMGDH, LDLR,
DSCAML1, FGA, RPS7, FXYD1, PPIA, BHMT, MCM10, RSRP1, QDPR, RPL7, UOX, ANG, CPS1, APOC2, APOM, RBM3, CFI, CFHR2, RPL41, UPP2, VKORC1, BTF3, NDUFB9, MRPL52, RPL5,
ATP5F1C, TPI1, SRPRA, MORF4L1, SEC61B, SC5D, EIF3C, NDUFA7, MDH2, NRP1, ETFB, SOD1, GAPDH, SDHD, TM7SF2, PEMT, MT2A, CHCHD3, PTMS, HMGCS1, PTMA, IGF1, GTF2A2, RPS27A, DDT,
NHERF1, C9, THRSP, COX17, NDUFB11, LRG1, LDHA, NDUFB10, FABP5, RBP4, SLC37A4, RBP1, SEC61A1, FASN, AHSG, RPL34, DVL1, RPS17, HSPA9, LPIN1, F10, GSTZ1, TTR, COX7C, ATP5F1E,
GDI2, TBCA, GLUD1, SEM1, RPL28, AMFR, ETFDH, PAH, TAF10, ATP5PO, ERRFI1, VPS28, RPS15A, SAA2, DPM3, RPL22L1, CEBPA, PCYOX1, LAMP2, UQCR11, MANF, MT1A, C4A, RPL8, NAXE,
GCSH, ACLY, PPIB, HDLBP, UQCR10, TMED4, GPAM, TPT1, KRTCAP2, RPL7A, RNF10, RPS24, SAA3P, YBX1, PCK1, CEBPB, HHEX, SSR3, SLC25A15, UBL5, GTPBP4, HSP90B1, SAMM50, FMO5, PZP,
LSS, G6PC1, SQLE, SEC16A, LIFR, SPTSSA, COX5B, CYP7B1, MRPL51, POLR2L, COX7A2, DLD, RPS23, GAMT, LGALS9, ITIH3, TST, AFM, H3-3A, HSD17B2, RPS5, PCBP1, NDUFAB1, SLC25A25, C4BPA,
RPS6, NDUFS6, ACSL1, IL1R1, RPS19, PGK1, SERPINF2, GORASP2, SDC4, SNRPD2, RACK1, HINT1, RPL3, TIMM23, RPL13, ORM2, MRPS21, HAL, PSMA2, SNRPE, BHMT2, UQCRB, TUBA1B, FDX1, HMGN1,
MST1, ADH5, GNAI3, DYNLL1, NDUFA8, PHYH, TAT, LECT2, GSPT1, ELOVL2, HES6, FGB, NDUFC1, CYB5R3, ATP6V1G1, ITIH2, ARL6IP1, HSPE1, RNASEK, ROMO1, IDI1, UBB, RPL27A, ORM1, ELOB,
XBP1, GABARAP, SLC10A1, SERPINC1, TMEM97, RPL36, SPP1, FKBP11, ITIH1, PRDX1, IDH1, RNF149, SLC35B1, SNAP47, CLU, PSMB3, PRDX4, RPL37A, RPS10, RPS26, CALM2, FGG, APOC4, PSMB6, TRAM1,
CD164, NOP10, PPA1, NDUFB3, DBI, RPS11, SEC61G, PLG, COPS6, APOA4, NDUFS3, ITIH4, ATP5PF, IFITM3, APCS, COX7B, NDUFB7, NSDHL, NDUFA5, ALAS1, CYC1, FDFT1
